# APO-866

Organism: Homo sapiens
Source: Enrichr library LINCS L1000 Chem Pert Consensus Sigs
Set type: genes differentially expressed after treatment with a drug or compound
Resource: https://maayanlab.cloud/sigcom-lincs/#/Download

Up-regulated or higher (246):
IPO5, IVNS1ABP, TIMELESS, DNTTIP2, CCR2, KLF4, ASPM, UBE2M, ACTN1, ATP1A1, DUOX2, PNP, MMP12, TOX3, PPP4R3A, CNOT3, NAV3, HJURP, CDCA8, TPM4, NRP1, HNRNPM, DAPK1, PGAM1, PKM,
AKT1, EPB41L4B, FABP5, FOSB, CAPG, DDX39A, ENG, PLK1, ELAVL1, EN1, BOP1, CCND1, P4HB, IKZF1, RACGAP1, SSRP1, KDELR1, JUN, TCN1, CTSH, GALNT3, EXT1, CDC25A, SLC4A2, EZH2,
BCLAF1, HMGB1, MEN1, CA2, CDCA3, UBE2S, SMC2, EIF4G1, PDAP1, EGR1, UBE3C, IPCEF1, KPNA2, COL4A5, S100A7, CTR9, ZC3HAV1, TGM2, ACTC1, RIOX2, SOX11, RRM2, GPR37, TMPRSS2, VPS28,
TOP2B, UTP20, EXOC5, SRSF7, PRC1, ITGA4, NOP56, GSPT1, MAGEA6, GTSE1, UBAP2L, ASPH, LMNB2, TIMM13, MFHAS1, PSMD3, PARM1, LPXN, CKB, PPP2R5E, ZYX, MECOM, CCNE2, CS, FUS,
TUBB, CCNB1, HPGD, MAGED1, S100A9, PHACTR2, HACD3, AK1, LMNB1, RBM25, TBC1D4, SNRPB, NT5DC2, BPGM, SLC17A6, KHSRP, SCYL2, ELOA, NUP205, PBX3, KIF5B, ADAM10, SRP72, CCNA2, CDC20,
MLXIP, MAGEA4, MKI67, SPTAN1, FOCAD, HAS2, CITED2, CCDC86, HIPK3, ABHD17B, HMG20B, DNMT1, SERPINB4, DLGAP5, ALDH1A2, TUBB3, CEP55, HSPA8, VSNL1, ITGA6, ATAD2, PXN, MCM3, AQR, NIPA2,
IGSF6, CA12, GYS1, KIF20A, PLCB4, SDC2, TGFB1, SERPINB3, CLCA2, KRT1, TNC, PI3, PPP1R14B, TRIP13, TLR4, MCM10, NOL6, CENPE, COL1A2, ATP5F1B, CCND3, LAPTM4B, PRKACA, RAD23B, CAPRIN1,
CA9, ARHGDIA, SON, MYBL1, SCAF11, CXCL1, PCNA, ARID1A, PFKP, RANBP1, TPX2, SNTB1, PAK1, SUMO3, GPATCH8, GTF2I, BUB1, GATA2, MET, STUB1, MPZL2, CASK, ELP1, MED1, TUBB4B,
NCAPH, NELL2, DHX30, SYNCRIP, TENT5A, CIT, SHROOM2, YLPM1, SLCO1B3, IL17RA, PRPF8, GASK1B, PIEZO1, CAPN2, PDSS1, RNF128, CLEC11A, SMC4, CAPZB, ADORA2B, LRRC59, TYMS, KCTD12, IRF4, ANP32A,
ASXL2, RARRES1, SRSF1, CENPF, EMP3, TACSTD2, TMEM158, EDEM3, NAA15, SRSF10, HUWE1, FOXM1, LEFTY1, HSPA14, RHOA, TACC3, MAGEA3, WDR1, RAB5C, TRIM28, RRS1

Down-regulated or lower (247):
AADAC, ABCB1, ABHD4, ABLIM1, ACKR3, ADD3, ADH5, AK4, AKR1C3, AKR7A2, AKR7A3, ALDH1A3, ALDOB, AP3S1, APOD, AREG, ARHGEF2, ASNS, ATF3, ATP1A2, AZGP1, BDH2, BET1, BEX4, BGN,
BHLHE40, BNIP3L, BST2, C1R, C1S, CAMLG, CBR3, CBS, CCDC28A, CCL5, CCNG2, CCNH, CDKN1A, CEBPD, CFD, CHIC2, CHST15, CIRBP, CLDN5, CLEC3B, CLU, COL11A1, COMP, COQ10B, CPS1,
CRABP2, CREM, CRISPLD2, CTH, CXCL14, CYP1B1, CYP51A1, DCN, DDIT3, DDIT4, DKK3, DNAJB1, DNAJB9, DNAJC12, DNAJC6, DUSP11, DUSP5, EAPP, ECM1, EFNA1, EIF4EBP1, ELOVL5, EVI2A, FABP4, FABP7,
FADS1, FAM107A, FDFT1, FEZ1, FGFR1, FGFR3, FHL1, FTH1, G0S2, GABARAPL1, GABARAPL2, GAS1, GAS7, GATM, GCH1, GLA, GNPDA1, GPM6B, GPR137B, GTPBP2, HBP1, HERPUD1, HMGCS1, HMOX1, HOPX,
HSD17B7, HSPA13, HSPA1A, HSPA6, HTATIP2, HTRA1, IDI1, IER3, IFI27, IFI35, IFI6, IFIT2, IFIT5, IFITM1, IFRD1, IGF1R, IL1R1, INHBA, INHBE, INSIG1, ISG20, JAM2, JUND, KLF9, KLHL24,
KRT5, KRT8, LAPTM4A, LARP6, LMCD1, LPIN1, LYRM1, MAFB, MAOB, MAP1LC3B, MDK, MGLL, MMD, MME, MRPS16, MSMO1, MT1E, MT1F, MT1G, MT1H, MT1HL1, MT1M, MTHFD2, NAMPT, NFIL3,
NPC1, NPR3, NRBF2, NRCAM, NTRK2, NUPR1, OAT, PARP2, PBLD, PCK1, PCK2, PCOLCE2, PDCD4, PDE2A, PDGFA, PDGFRL, PDLIM1, PDZD2, PELI1, PFKFB3, PHF20, PHGDH, PIR, PLAAT3, PLAAT4,
PPP1R3C, PRKAR2B, PSMB9, PTPRZ1, QDPR, QPRT, RAB29, RAB9A, RALA, RBP4, RNF5, RPS27L, RRAS2, SAR1B, SARAF, SAT1, SC5D, SCD, SCG5, SCRG1, SDCBP, SEL1L3, SERPINE2, SESN1, SGCE,
SKP1, SLC7A11, SORBS1, SPARCL1, SQOR, SQSTM1, SRGN, SRPX, SSPN, STC2, STOM, SUPV3L1, SYNM, TDP2, TF, TFDP2, TFPI, TGIF1, THBS2, TIMP4, TM2D3, TMEM140, TMEM41B, TMT1A, TNFAIP6,
TNFRSF10B, TOX, TPP1, TRAF5, TRIB3, TSC22D3, TSKU, TST, TUBA1A, TUBB2B, TYROBP, UBE2L6, UCHL1, UPP1, UQCRQ, VCAM1, VTCN1, WIPI1, XPNPEP1, YPEL5, ZCCHC24, ZFAND6
